Organism: Mus musculus (genes given as human orthologs)
Source: ChEA3 benchmark signatures
Content: genes that go down after a single transcription factor is knocked out, knocked down or overexpressed (GEO study)

Genes (327):
A4GALT, ABCC2, ABCG1, ACAP1, ACSL4, ACSS1, ADGRD1, ADGRF5, ADGRG1, ADGRG5, ADHFE1, ADSS1, AHNAK2, AK8, ALDH1L2, ALDH3B1, ALDOC, ALG13, ALPK3, ANKRD12, ANO9, APOBEC1, APOD, AQP3, AQP6,
ARHGAP12, ARL14EP, ARL14EPL, ARRB1, ARSA, ATG10, ATP10A, AURKC, B4GALNT2, BAIAP2L1, BHLHE40, BHLHE41, BNIP3, CALB2, CALML4, CAMK2N1, CAPSL, CATSPERD, CCDC160, CCNG2, CDC14A, CDK19, CDS1, CERK, CERKL,
CFAP144P1, CLCN6, CLCN7, CLDN4, CLMN, CLN5, CLN6, CLPS, CLYBL, CNN2, CNOT8, COPZ2, CPNE9, CPSF4L, CPT1B, CREBL2, CREBRF, CRYZL1, CTNS, CUEDC1, CXCL16, CYB5R2, CYBA, CYLD, CYP39A1,
DCSTAMP, DENND4A, DHTKD1, DLL1, DMRT1, DNAJC5G, DPP7, DPPA3, DRC3, DRC8, DTNA, EEF2K, EIF4G3, ENPP5, EOGT, EPHX2, FABP3, FAM111A, FAM169BP, FBXL20, FBXL3, FBXO48, FCHSD2, FETUB, FGD4,
FIRRE, FNIP1, FREM2, FUCA2, FUT9, GABRP, GLOD5, GNA14, GPC3, GPR137B, GPR19, GPT2, GPX6, GSTM1, GSTM2, GSTM3, GSTT1, GSTT2, HESX1, HEXA, HEXB, HHIP, HMGN5, HNF1A, HSPB6,
HSPB8, IDUA, IFI35, IGF2BP2, IGSF10, IHO1, IL17B, IL23A, IMPACT, INHBE, IQGAP2, ITFG2, KCNIP2, KCNT2, KCTD19, KDM2B, KIDINS220, KIF21B, KLF10, KLF15, KLF2, KLHL13, KLHL24, KLK8, KRCC1,
LAMP2, LAMTOR3, LCORL, LDHC, LEFTY1, LGALS12, LHFPL7, LIMA1, LIN28A, LIPH, LITAF, LPL, LRRC15, LRRN4CL, LY6G5C, LY6G6E, LY75, MADCAM1, MAP4K4, MAPDA, MBLAC2, MBOAT2, MBTPS2, MEIOB, MGAT4D,
MIR363, MIR568, MMEL1, MOSPD1, MSI1, MVB12B, MYB, NABP1, NAGA, NAPB, NCF2, NEMP2, NEU1, NEXN, NHLRC3, NRG4, NRP2, NRSN2, NUP210, NUPR1, OPTN, OTUB2, OTUD1, P2RX3, P2RX4,
P2RX7, PADI2, PARVG, PATL2, PAX6, PDCL2, PDE1B, PDGFB, PDPN, PECAM1, PHF19, PHYHD1, PIM1, PLA2G2E, PLAC8, PLAG1, PLCH1, PLD1, PLD4, PLEKHB2, PLTP, PLXDC1, PMEL, PMIS2, PPIL6,
PPP6R2, PRDM1, PRKX, PRR11, PRRG1, PRTG, PRXL2C, PTCH1, PTGIS, PTPN21, RAB2B, RAB3IL1, RAD9A, RASGEF1A, RASGRP1, RBAKDN, RENBP, RETREG1, RFFL, RHBDD1, RLBP1, RLIM, RNF157, RNF170, RNF213,
RPS6KA2, RRAGD, RUNX1T1, S100A1, SACK1B, SAT2, SEC16A, SENP8, SERPINF1, SERPING1, SESN3, SETD7, SH3BGRL, SHC2, SHPK, SLC15A2, SLC17A5, SLC19A3, SLC1A4, SLC25A30, SLC2A4, SLC43A1, SLC46A3, SLC6A9, SLCO4C1,
SMOC1, SMTNL2, SNX30, SNX8, SOAT1, SPATS1, STAT2, STAT4, STC2, STRA8, SULT2B1, SYCP3, SYT5, TAC1, TAF9B, TCN2, TCP11, TDRD12, TEX26, TFAP2C, TIMP3, TMED9, TMEM106B, TMEM123, TMEM144,
TMEM184A, TMEM62, TPK1, TPM1, TRIM13, TRIM23, TRIM5, TSC22D3, TSPAN8, TXNDC16, UAP1L1, UBASH3A, UBE2V2, USP11, USP28, USP50, VLDLR, WAS, WDR31, WDR81, XRN1, YPEL2, YPEL5, ZBTB20, ZC3H6,
ZDHHC21, ZKSCAN8

Experiment: KDM2B KD MOUSE GSE41298 CREEDSID GENE 1376 DOWN
